Screen: Cell-essential genes in G583NS-Cas9
Species: Homo sapiens
Database: BioGRID ORCS
Description: Hit genes have a minimum BF of 3
Cells: G583NS-Cas9 (Glioblastoma Cell Line)
Setup: Timecourse, 14 Doublings
Phenotype: cell proliferation
Library: Toronto Knockout version 3 (TKOv3) (CRISPRn, knockout, Cas9)
Format: Pool, negative selection
Genes scored: 18051
Analysis: BAGEL
Hit criterion: Score.1 (Bayes Factor) > 3.0
Study: MacLeod G (2019), PMID 30995489

Hits (1984):
DDX46, WDR33, ALDOA, MDM2, SF3A3, CYP27B1, ATP2A2, CDK1, PSMA5, POLR3H, LSM7, RPL8, RRM1, KIF11, BUB3, EIF3A, PSMD4, GPN3, MFAP1, CCT7, CDIPT, CSNK2B, NAA10, AURKA, POLR2E,
PCNA, TRAIP, ESPL1, RAN, AARS1, ELP5, PRPF38A, PSMA2, HDAC3, TARDBP, NOL6, PSMD14, SMU1, RPS11, NUP155, ANKRD49, NUBP1, GEMIN7, SF3B1, CENPM, ATP6V0C, POLR1B, FTSJ3, RNMT, SF3B3,
PSMA3, EEF1AKMT3, BANF1, LSM2, ALG1, SLC35B1, ELL, MED26, CDC123, NEDD1, DYNC1I2, OR2G2, DHX15, DDX49, HNRNPK, COPA, RMP24, AGAP2, PSMB4, TRAPPC1, HSPA5, FXN, XPO1, CTR9, TOP2A,
SF3B4, CUL2, FBL, DBR1, SNRPA1, PPP4C, RPL18, SSU72, PSMA4, MARS2, ZNHIT2, POLD3, THAP7, RBM17, PSMA6, SRP19, EXOSC5, KIF23, RPL12, PCBP1, DHPS, ELOB, ILF2, DDOST, DHX9,
CLTC, HEATR1, WEE1, IMP3, SRSF1, WDR1, VMP1, CENPW, RUVBL1, MED14, EXOSC2, KANSL3, THOC2, PI4KA, LSS, CPSF1, TPT1, RPS5, EXOSC4, LAS1L, LONP1, EWSR1, PRIM1, UTP4, PSMB7,
LUC7L3, NUP58, CNOT3, WDR74, NELFA, NDC80, PCID2, ELP4, HAUS4, RPL11, TTC27, CSTF1, UTP23, GET3, ORC6, ATP6V1A, TBCA, CENATAC, HSCB, TRMT5, SS18L2, RABGGTA, CCT2, IMP4, ALG2,
TUBB, AP2S1, ZCCHC9, PARS2, PTPA, NSMCE3, SRSF3, RPE, OS9, NUP133, POLR2H, NDC1, ATL2, RPP21, RCL1, PELP1, DYNLRB1, RPL18A, SNU13, SNRPD2, LMNB1, PREB, DNAJC9, DDX10, NAA38,
SPC25, RPL14, PES1, CDC23, TMX2, RNGTT, GRB2, FBXW11, ANAPC11, DKC1, SUPT16H, TIMM50, POT1, MED11, RAD1, EIF3M, YARS1, QRSL1, TXNL4A, GTF2A2, WDR18, CENPN, UBE2I, ARPC4, METTL16,
GPN1, VPS28, CENPO, GNB1L, EIF3I, NAT10, ELP3, NXF1, PRPF38B, KANSL1, METTL1, DHDDS, DDX59, TSFM, EEF1G, SMC4, NGDN, TXN2, RABGGTB, SCAP, CIAO3, DOHH, CDC6, POLR2L, SKA2,
UTP15, CFAP298, MBTPS1, WDR70, SLC7A6OS, ANKLE2, MRPL38, RFC3, ZNF407, INTS6, POLR3K, PSMB2, SUDS3, RPA1, LRR1, CTDNEP1, TCP1, UBE2M, UBA1, XRN1, MRPL45, ENO1, TSR1, RPS19, RBM25,
CPM, GTF3C3, ACTR2, RAD9A, NAA20, PGD, NSF, HSPA9, TWNK, EIF3F, SDE2, PSMG3, LYRM4, SMC2, PDRG1, RACGAP1, NUP93, TBCB, PPP6C, FARSA, EIF2S3, PLK1, MARCHF9, COPE, CDC73,
ACTL6A, RPS3, SSRP1, PPP1R12A, SKP1, PRELID1, COPB1, CDC27, DDX51, ORC2, ANAPC1, PABPN1, SMNDC1, RPL28, CDK4, CCT3, EIF5B, PSMB3, NUF2, ZNF574, NCAPG, POLE2, LSM3, PPP1R11, EIF3B,
RAD21, TRRAP, U2AF2, PSMA1, RPF2, MCRS1, MVD, AFG2B, SOD1, CHERP, PSMD13, WDR12, MRPL53, TINF2, CCNC, INTS9, PPIL4, SRP9, NOP16, TUBD1, BUD23, VARS1, CPSF2, PDCD11, SKA3,
THOC3, CFAP20, RTEL1, SARS2, TONSL, SNW1, NDOR1, NUDT21, SPCS2, AASDHPPT, MASTL, PMPCA, CIAO2B, NOP2, URB1, WDR25, ZNHIT3, PHB2, LTO1, PSMD8, SACM1L, RPSA, DDX11, ATP5F1A, GLE1,
MED7, TUBGCP4, DDB1, NRF1, NOL10, PPP2R1A, ERCC2, RPS13, HNRNPU, POP5, RAD51B, PDCD5, KAT8, WDR46, ATP6V1D, HAUS3, EEF1A1, TPX2, INTS4, URB2, CXXC1, TACC3, DERL2, HTATSF1, MED21,
MRPS35, SART3, LSM6, PRMT5, CHMP2A, SRSF11, PSMB1, CDK9, THOC1, EIF3E, TRAPPC3, CHEK1, POP7, MRPS14, SMARCB1, ATP5F1D, RBM22, WDR77, CCT5, DIS3, TOMM40, MRPS16, DCTN5, RFC5, AURKB,
COPS6, CDC37, TRAPPC11, GCSH, SASS6, POLR3A, POLR2G, MST1, CCT6A, ETF1, POLR1C, NUTF2, DPH5, SAP18, EIF3G, COPB2, KTI12, TUBGCP2, NDUFA13, CTU2, PNKP, VARS2, HAUS8, RIOK2, RPS19BP1,
RPS9, CCNB2, MED30, BCCIP, PSMC6, NVL, SF3B5, RTCB, RAD51, PNPT1, NHP2, DIDO1, RACK1, ANAPC2, HUS1, RPS2, GARS1, GUK1, HAUS6, EIF4A3, MRPS22, POLR3B, POLR2F, GET1, EIF2S1,
CDC40, MRPL13, PRPF8, RPS23, ALG13, TIMM10, CCNA2, SARS1, TIMM13, CHORDC1, WDR43, ZWILCH, LAMTOR5, RPL13, METTL3, KIF2C, TRAPPC4, DHX33, WDR75, TTC1, POLG2, PAXIP1, THOC7, RPL31, WBP11,
NOL9, ANAPC13, WDR5, CDC7, SPOUT1, MAK16, NDUFS5, CENPI, EIF2B5, SYMPK, GNL3, NOP14, MRPL21, UTP11, NFU1, AFG3L2, MTOR, SUPT6H, HSD17B12, DGCR8, DTL, ERH, PPIE, HNRNPL, DMAP1,
RPS15A, TKT, IGBP1, PPIH, KPNB1, DRD5, PPA1, CCT4, AQR, RPL7, RPL30, NCAPD2, NFS1, TUT1, POLR2C, SHQ1, YAE1, GPN2, PSMA7, HIRA, LARS1, TAF5, RAD51C, MRPS11, PCBP2,
CYP11A1, TPI1, UBA3, JUN, CKAP5, ITGB1, NDUFB7, DCLRE1B, MCM5, COPS5, GGPS1, GRPEL1, THAP1, PKMYT1, TOMM22, RPL10A, MED18, DNAJC13, DDX21, RANGAP1, AATF, UCHL5, FCGR1A, DMRTA2, MPHOSPH10,
CTC1, UBE2T, EIF4A1, WDHD1, ERCC3, UQCRFS1, SOX9, PPP1CB, PMVK, SAMM50, RPL35, NUP43, XRCC6, MRPL28, DAP3, ARPC3, CPSF4, SUGT1, ECD, EFTUD2, MRPL44, MRPL34, TSEN54, EIF5A, LETM1,
UBA2, CINP, UTP6, ACTB, SBNO1, LSM12, DPH1, TUFM, EFL1, KRI1, MTG2, MBTPS2, ISG20L2, EAF1, RPL27, PRPF40A, ELP1, PRKAR2B, RBM33, PPP1R2, DPY30, PSTK, RAE1, BRF2, NLE1,
IMPDH2, DPAGT1, NAPG, EIF3D, TAF7, HGS, NOP58, RARS2, INTS2, MEAF6, VPS36, PRPF3, SAR1A, MAD2L1, SBDS, POLR1A, CSTF3, EXOSC3, DAXX, NCAPH2, RPL35A, CENPC, NT5DC3, BMS1, RUVBL2,
ERAL1, SETD1A, CEP192, NUP205, GTF3C4, CDK7, LSM4, RRP7A, KANSL2, DIMT1, WRAP53, LSM10, WBP1, DDX54, RBM19, NAA50, TIMM23, GLRX5, NOC4L, ZMAT2, MMGT1, FAU, NAE1, HARS1, LSM11,
WDR83, CDC45, SF1, POLR2I, TBX3, RPN1, HNRNPH1, CLNS1A, CMPK1, CTCF, DDX6, CDS2, MZT1, GPR61, ZC3H4, C3orf38, NELFB, TOPBP1, GTF2E2, VPS13D, MED1, ATP6V1G1, PNN, NOB1, DNAJC17,
NELFCD, CCT8, ZBTB11, DNAJA3, TSPAN31, MED25, CTNNBL1, MED4, HAPSTR1, SF3A2, KRR1, PRKRA, TSR2, UROD, MED15, HUWE1, UBA5, XRCC3, RPS18, RPIA, PGK1, CENPK, TEX10, GPR137C, RPA3,
BAP1, UBL5, ILF3, PTPMT1, CDAN1, FAM32A, CAMTA2, TSLIG1, EIF2S2, MRPL15, INO80, ZNF830, SRBD1, HYPK, ALG11, RPS3A, U2SURP, HLCS, MRPL41, MTRFR, PPP1R8, HMGCS1, BICDL2, MRPL33, PAFAH1B1,
RPL27A, GTPBP4, OR2G3, MARS1, GEMIN5, TEKT4, PSMC4, SAP130, TEN1, TIMELESS, CLASRP, ABCB7, NMT1, GPS1, ZPR1, STIL, SNRNP27, PAX6, MRPL11, SKIC8, MCM2, RPL3, MIOS, KIN, MRPS28,
RPLP2, UBE2G2, TICRR, EMC8, NHLRC2, RRP1, RPL10, NUBP2, PTAR1, UBA52, RPS8, ARIH1, GTF2F2, SUGP1, SMC3, RPP38, SNRNP200, NUP62, MRPL57, NCAPG2, RBM39, PPFIA1, TRMT61A, RNF6, SERBP1,
DDX39B, CCNH, ICE2, GTF3C1, CCDC86, NUP85, MRPS34, GINS3, GTF2F1, SMC6, HAUS5, SPACA3, EARS2, DLGAP5, ILK, SEC61A1, LSM5, MRPL24, RPP30, DYNC1H1, ACTR10, RPL23, PGS1, TPR, ZCRB1,
SACS, FLII, BCS1L, DAD1, ARID4B, SINHCAF, SNRNP70, MED20, CIAPIN1, TFAM, SNUPN, SYS1, RBM14, NSMCE1, SNF8, COX5B, NDUFAF8, USE1, RPL5, RPS14, NDUFC1, ALYREF, MYCN, CENPT, ERCC6L,
PRPF39, PHAX, VPS72, FARSB, PRR14L, SET, RBX1, HSP90AB1, NDUFB1, MRPL51, COPS3, POLD2, NDUFB9, CWF19L2, BUD31, DHX8, CSE1L, CUL1, CHMP5, GJB3, SPECC1L, MRPL17, WDR24, POLE, NAPA,
FAAP20, CACTIN, PTCD3, LRRC45, SRSF10, CYLD, SPTLC2, HSPA8, FDFT1, HS6ST1, GFER, DDX47, ANAPC4, MED10, PSMD1, NPAT, COPS4, VHL, DPH3, BRIX1, NOP9, PABPC1, PSMD12, ATP5PO, UQCRC1,
HARS2, ATP5PD, FDXR, SPTLC1, NCF1, C19orf25, ELOF1, TNPO1, SETD2, TUBE1, HCFC1, GAK, MRPS2, PMF1, ACTR3, PIGS, QARS1, MAPK8IP1, SNAPC2, DCTN6, SLC25A23, ROMO1, MRPS12, SPDL1, TTK,
GTF2H1, DCAF13, MTBP, PIWIL3, COA3, SPATA20, MLXIP, NOC2L, YJU2, MRPS15, ADPGK, USP39, ZC3HC1, SAP30BP, PTPN11, CFL1, DDX55, ERCC1, FEV, METAP1, UBTF, EIF3H, DDX52, CBX6, GEMIN8,
MTPAP, STAG2, PPIL2, PSMD2, CDT1, SGSM3, POLR3E, ALG14, TAF6, KCNJ9, WASL, RBM48, PAPOLA, USPL1, CIRSR, RBBP5, SDF2, DDX23, MON2, PRRC2C, RTN4IP1, ACTG1, COX14, RPS25, PRKRIP1,
SRPRA, DSN1, NHEJ1, WDR62, SLC6A8, UTP20, NAA25, ATG101, INTS8, VRK1, POLR1D, U2AF1, EXOSC8, LARS2, PIK3C3, MIS18A, DHX35, LIMS1, FOXN3, CRCP, PANK3, TFB1M, APEX1, GLIS3, NDUFB11,
EEFSEC, TMA16, LRRC36, PAK1IP1, KDM2A, EXTL1, DCTN2, ZNF207, TUBGCP5, FASN, CTDSPL2, SLC1A5, WAPL, ATMIN, TAF1B, GLRX3, KHSRP, MMS22L, ARMC7, PELO, PLEKHA3, UXT, UBAP1, CSK, RNPS1,
TBCC, UVRAG, TRIT1, MCM10, TRNT1, XRCC2, BABAM1, SPAST, EXOSC7, XAB2, STRAP, BYSL, DDX18, CBLN2, COX7C, NUDC, SNRPD1, CDIN1, CAB39, RTN4, RPP40, SF3A1, RPLP1, TRAPPC8, UNC50,
VSIG10, DNAJC5, RBBP4, FAM204A, DPF2, G6PD, WDR82, RPL38, TEFM, COX5A, NIP7, DR1, INTS5, RPL36, CCDC144A, RBM42, CTU1, KIF18A, ALLC, CHAF1B, TTL, BRD8, PRMT1, DUT, SLX4,
HYOU1, PI4KB, FEN1, RPL15, RPL32, ISCA1, TEDC1, NUDCD3, TELO2, POLQ, UBE2L3, MED27, CPT1A, RPL4, TARS1, XRN2, SMC1A, KNTC1, CEBPZ, RNF8, SARNP, ZXDA, COPS2, FKBPL, SCAF4,
POLDIP3, VMA22, GATC, PDCD2, MOAP1, NBN, MRPL4, PAFAH1B2, PLEKHM1, SOX15, DNTTIP2, CDK11A, BRPF1, TTLL5, FDX2, RNF40, CWC25, KLF16, SRP14, BRD4, PLK4, RTF2, ATP6V1E1, MAP3K7, EGFLAM,
NME7, C2CD4D, MATR3, VPS29, ARHGEF4, NUP54, EMC9, USP37, MPRIP, RPA2, CHTF18, MRPL55, SLC2A8, ZNF519, ABCA2, GPKOW, FARS2, ARHGAP29, SNRNP35, RAP1B, CETN1, LAGE3, BANP, MN1, IGF2BP1,
EIF2B1, PSMC5, FZR1, PRDX5, YPEL5, OSBP, POLR1G, COG8, CAPN10, SLC31A1, NOL7, VPS25, IER5, EXOSC10, GOSR2, RNF20, INTS15, POLR2B, DNAJC19, PDE4DIP, PDAP1, RHOT2, PRPF4, MED8, DIPK1A,
IGSF3, TMEM230, SNAPC3, PFN1, SNRPA, ASB9, TCOF1, ODR4, TMED10, INTS11, OTOP1, RPAP2, HSD17B7, RCC1, TEX2, PSMD11, SEM1, SPEN, MIER2, TTF1, LSG1, MRPL19, COQ4, RRP12, MMS19,
CSNK1A1, GTF2E1, ZNF335, BBC3, TBCE, OGT, RBM7, TRIM43, USP14, SRRT, MBTD1, EEF2, SFR1, ZFP36L1, NUFIP1, DND1, ACTRT3, CDC20, NAA35, NEO1, POLR3C, TUBGCP3, NUP107, TAF1D, MRPL22,
GTF2B, FAAP100, TARS2, POLR1E, SRPRB, TMEM9, TOP1, POLI, TACC2, SHLD1, RPN2, RPS16, CDK12, CERT1, RIC1, CIB3, YEATS4, MRPS7, IPO13, RANBP3, ENY2, SCFD1, COPZ1, HMGXB3, OXA1L,
H3C8, TMEM38A, OIP5, TNFRSF13C, POLA2, TAF8, MEX3A, ARID1B, COASY, TRMT2A, NOL8, TIPRL, MAPK1IP1L, ATP5F1C, TIMM22, TRIAP1, TMEM79, GADD45GIP1, STRIP1, DMAC2, CDC16, SSB, COQ5, CHMP4B, GNL3L,
LARP1, NAA30, GATB, EXOSC9, CNOT1, EPC2, CYFIP1, MAZ, FOLR2, BRCA2, CNIH2, PSMD7, BNIP3, NUP214, SAFB, C19orf53, PLA2R1, DEXI, PSMC1, SMC5, ANKRD62, RPS29, CHCHD1, ATP1A1, MRPS21,
ZC3H8, RTF1, ADAM21, AURKAIP1, TAPT1, MRPL35, CMTR2, RNF113A, MRPL54, DPH6, AFG2A, TMEM210, NARS1, UFSP2, SAE1, GGT5, RPAP3, FCGR2A, GBF1, PAIP1, CEP76, SELENOV, WDR36, CYP4Z1, ANKRA2,
ELAC2, RANBP2, SCAPER, PDSS2, VPS37A, TMEM270, PPP6R1, MSL3, PCF11, HMGCR, TAF3, ATP6V1F, SLC22A31, EPS8L1, IPO9, FRS2, ATP5ME, TXN, GFM1, FTH1, CYC1, TTI2, ACLY, AIRIM, KARS1,
MED9, ARID2, RPL19, SRP68, PPP2CA, NOL11, DROSHA, POU2F3, RAD9B, RFT1, MRPL12, BRF1, NMI, SYNGR2, SFSWAP, BUB1B, H2AC6, TMEM87A, MRRF, MCMBP, ESPN, CHRAC1, WAC, DHX37, GID4,
STAC3, EMC4, SYT3, TRAF6, HEBP1, HROB, TSLIG3C, SRFBP1, DBF4, CUL3, SLC35E3, NSUN4, MAD2L2, RRN3, DAZAP1, H1-2, LORICRIN, VPS37C, PAXBP1, SMURF1, PLA2G12A, MRPS23, ERFE, CRNKL1, OXSM,
USP8, YPEL3, RND2, POLA1, YKT6, GATAD2A, ANKRD61, OR10X1, EPB41L5, PPP2R5C, EIF6, FANCA, DDX5, EIF2B3, RPF1, EMSY, GTF2A1, RNF38, POC5, EDC3, PTPN23, EXOSC1, NEIL1, CDC5L, RPL13A,
MCM3AP, CIP2A, TRIM16, PTK6, NTNG1, USP36, NCBP1, PKM, ELMO2, SLC25A26, MTMR7, COMMD5, RAC1, HAUS1, FCRLA, PRDX2, BRIP1, USP7, SCYL1, CARNMT1, NRDE2, DCAF7, HSPA14, C8orf48, WHRN,
RIOK1, ISCA2, CCDC27, FAM50A, DOC2B, C9orf78, MRPL10, TBC1D10B, PHF12, SIRT3, CCDC59, DPPA3, MS4A10, USB1, POLR2D, ADCY7, FGFR1, FOXH1, SEPSECS, CAPN11, INAFM1, FURIN, RAD17, SEC13, MCM4,
ARF4, TAF1A, TIMM44, SETDB1, OR8B4, CSTB, UQCRB, MRPL42, CEP57, NOLC1, SNRPD3, YLPM1, RTTN, MAPT, FANCD2, KIF3B, ZBTB35, RPUSD4, DNMT1, SRSF7, FERMT3, MRPL3, CENPE, NPSR1, TMEM201,
TSEN34, CCS, VRK2, DDX19A, AZGP1, COG4, TXNL4B, BASP1, CHD1, RSRC2, TSLIG3B, ATP6V1B2, SMARCA4, UTP3, SRP54, GAPDH, B3GNT6, TBP, ALS2, DEFB130A, ADAT2, POLRMT, SEPHS1, MRPS6, TSKU,
NHERF1, ISCU, RPL34, SPCS3, TSG101, RPP14, NDE1, DDHD1, ZNF622, MRPL40, ZNF579, BORA, PISD, DSCC1, ANAPC5, POP1, ADSL, ZNF85, HAO2, EBNA1BP2, OR52L1, POLR1H, EXOC4, CDCA8, SUPT5H,
SQLE, PPWD1, MCPH1, AKT2, PYROXD1, ADAP1, RPL9, IQSEC3, MARK2, IDI1, PTPN1, DARS1, BDKRB1, NAA40, CHD8, TEDC2, BCAN, NUP210, NDUFA11, OSGEP, FEM1B, RNF4, SLC25A3, SP5, RNF186,
RNPC3, CPSF3, CEACAM1, GSPT1, NARS2, SOX18, MOB4, P4HB, PMPCB, EIF5, ZNF595, CYP1A1, SUPV3L1, WARS2, DNASE2, KRT74, KCNT1, EXOC3, GNAT2, XRCC4, ZHX1-C8orf76, NSRP1, ISYNA1, GRIN3B, IL3,
VPS35, EIF2B2, MINDY4, PTGER4, NOSIP, DERL3, TNS3, NAF1, MRPS18B, COA6, TLK2, TMEM63C, CD300LG, SMYD4, MOCS3, EXOC7, HAUS2, VMA21, MTREX, GPATCH1, SOD2, CFDP1, HSF1, MTIF2, CEP85,
PTGES3L-AARSD1, ZSCAN2, FAM174B, ARL5C, PRADC1, AIFM1, CHAF1A, AAMP, LIN9, TEF, MYOCD, C2orf76, CEP112, CSPG4, NOP56, CHCHD3, LGALS3, GPATCH8, RBSN, KIAA0319L, MRGPRX1, ORC1, MYH10, CARD9, THOC5,
MCM6, IST1, PSMC3, MIPEP, CENPA, UAP1L1, GINS2, RCC1L, MCL1, PDE6G, NDUFS1, FANCC, PTPN13, TOE1, RMI1, USP34, STAM2, RFC4, IARS1, KDSR, NDUFS2, HES4, CCDC47, TEX13A, BOP1,
SLC32A1, RPLP0, MIB1, KIF2A, MKI67, POLE3, PFDN2, SLCO4A1, MORC2, NDUFS8, RPL37A, NPEPPS, PRKAG3, PRPF19, SREK1, LEO1, KAT5, RNF168, DLST, GINS1, SKA1, SLU7, SYNGR1, STAMBP, MYBL2,
UTP18, FAIM2, CENPP, NDUFAB1, TM9SF2, RPS6KB1, THAP10, CCDC106, TPP1, OR7G2, DOLK, RAPGEF1, TAGLN2, NUBPL, INCENP, MRGPRF, LINGO1, ID3, SNX6, NR2C2AP, ARHGAP9, DPM1, ZSWIM8, FRMD4A, UTP14A,
MCM9, ZMYND8, RUNX2, MCTS1, LMOD3, TOP3A, TBL3, ARF6, PAF1, ZNF738, RHBDL1, STARD7, ATXN2L, GNL2, ALPP, VPS52, NDUFV2, IBA57, PCED1B, ABCD4, RRS1, NCLN, HGD, SNRPF, YBX1,
MED29, NDUFB4, CBX3, PLOD1, MRPS30, PKN1, MRPL50, EGR4, FAM222B, CTPS1, VAPB, SNAPC1, OR4A47, PIGH, TMEM70, SGO2, CPOX, BARD1, SCD, ANGEL1, ATG9A, RELT, GPR25, INO80B, KIAA0513,
RFWD3, MRPL47, NTS, NUP50, SULT2B1, GTF3C5, CCDC17, LRRC70, CIMIP2B, ATG2A, FRRS1, AQP5, SNX32, CENPQ, DDX1, NGRN, HDGFL3, FBXL6, DEFB108B, PSMF1, YEATS2, LIN52, KLC1, ECSIT, LPP,
CDC42EP1, IGHMBP2, SLC25A1, POLG, DRAM1, GEMIN4, MTRF1L, GID8, SRP72, PRKCD, TAC4, RAMP1, LMNA, FBXW5, ATP6V0D1, DOCK2, CDC25B, HSD17B10, GLTPD2, C1QBP, XTBD1, CA4, GON4L, RAC3, TM2D3,
C1orf35, CCDC179, XPC, PNPO, TYMP, COG3, CDK5R1, TRPC4AP, VIM, FOXN1, DNAJB6, ULK3, EP400P1, SLC35B2, DNM1, YARS2, COX11, DDX31, SH3BGRL3, SYCE3, FBXW2, COA5, CEP152, FAM120A, FAM234B,
MVK, EDEM2, TAF1C, DDC, ACAA1, ANAPC15, TMEM170A, KLF1, CCDC137, BOD1, RSBN1, GRWD1, PZP, PRKAR1A, PSMC3IP, FBXL5, CXCL3, PRR5, TPTE2, TAF12, GALR1, TBC1D20, GSG1L, IL1R1, GAR1,
CSNK2A1, SMPD3, NAB2, NADK, IWS1, KMT5A, SART1, RBBP6, SMG7, YY1, MTMR6, TFAP2A, BRCA1, CCDC32, ZBTB17, USP6, CHRM5, RNF125, ADAMTSL3, GON7, COPS8, RNF5, CCDC62, TUBA1C, METTL17,
KCNC3, CABP2, SLC28A1, STON1, NDUFA3, CST9L, PIMREG, SPDYE4, SDHA, CWC22, MAP2K7, STAG1, BMP4, EIF4G1, CYGB, SAMD13, SNAP91, MED31, LAMTOR4, LRRN4, ETV1, SCNN1D, SLC39A10, SUV39H2, CYTH4,
USP5, TTYH1, TCP11L1, FANCM, NPC1L1, DAOA, PRELID3B, MYO7B, TRIM54, EID2, C17orf75, PPP1R13B, MYCBP2, ATRIP, ETFRF1, PPP4R3A, CCAR1, MIS18BP1, FIP1L1, SLC22A11, PLD4, RWDD4, HSPBP1, SPATA31J1, CS,
RWDD1, NPY2R, CCNP, SMARCD1, ZNF283, CSNK1G2, CDCA2, TRMT1, RNF213, ZSWIM2, ZNF766, ZNF256, IQCH, ZNF630, SLBP, AP2M1, POLR2J, ASAH2, ABCF2, FOXN2, DNAAF10, DNAJC11, LPO, HOXC8, HJURP,
TRIM4, MUTYH, RPRD1B, OAZ2, UIMC1, PRPSAP1, KRT222, TLCD2, PARN, WDR47, EIF2B4, ASH2L, OR51V1, F2, NDUFV1, ATXN7L3B, COG6, PRKCSH, EXOC5, ATP5F1B, FCHO2, DBNL, RPL41, SRF, PLD6,
MKS1, SRRM1, CORO1C, ACTR8, SYVN1, AQP1, ZEB2, PARVA, HEATR9
